Organism: Homo sapiens
Source: Enrichr library LINCS L1000 Chem Pert Consensus Sigs
Set type: genes differentially expressed after treatment with a drug or compound
Resource: https://maayanlab.cloud/sigcom-lincs/#/Download

Up-regulated or higher (247):
A2M, ABLIM1, ACKR3, ADAMDEC1, ADAMTS3, ADD3, ADGRF5, ADGRG6, ADGRL4, ADM, AHNAK, AKAP12, ALDOB, ANGPT2, ANKRD6, ANOS1, AOC1, AOX1, APBA2, APOLD1, AQP1, ARHGAP29, ARHGDIA, ASAP2, AZGP1,
BCLAF1, BMP6, BMP7, C1QA, CACNA1D, CACNA2D2, CALB1, CANT1, CAPN15, CCDC86, CCL19, CD302, CD40, CD83, CD93, CDH5, CDK6, CDKN2C, CHN2, CHST2, CLDN4, CNPY2, COL18A1, COL1A2, COL3A1,
COL9A2, COLEC12, COX6C, CP, CPB1, CPVL, CRIP1, CSGALNACT1, CST3, CTSH, CTSZ, CXCL14, CXCL9, CYBA, CYP27B1, DDX21, DMD, DNAJA3, DNAJC12, DOCK9, DPP4, DUOX2, ECE1, EGFL6, EMP2,
ENPEP, EPB41L4B, ESR1, FAAP100, FABP4, FABP5, FABP7, FAM120A, FAM216A, FBP1, FCGBP, FXYD5, FZD6, G0S2, GALNT7, GATA3, GATM, GBP1, GNL3, GPC4, GRIA2, HAT1, HBB, HEY1, HIGD2A,
HNRNPH3, HSPG2, IFRD2, IL13RA2, IL17RB, IL27RA, IMP4, INSIG2, ITGA6, KANK1, KAZN, KCNJ16, KDR, KLHL23, KRT19, LAMA4, LAMP3, LAP3, LEF1, LOX, LUM, LY75, LYZ, MAGI2, MAN1A2,
MAOA, MAP7, MECOM, MEOX2, MET, MGP, MMP12, MMP9, MPZL2, MSX1, MT1E, MT1F, MT1G, MT1H, MT1HL1, MT1M, MT2A, MTCL1, MTTP, MTUS1, MXRA5, MYO6, MYOF, NDRG1, NID1,
NID2, NLGN1, NLGN4X, NOP16, NOX4, NPY1R, NRN1, NTRK2, PAX6, PCSK1, PDZK1, PERP, PITPNC1, PLIN2, PLS3, PLSCR3, PODXL, POLR2I, PON3, POSTN, PRDX4, PROM1, PTCH1, PTGER4, PTGS2,
PTX3, PUS7, RAD23B, RADX, RAPGEF5, RARRES1, REG1A, REG3A, RELN, RETREG1, RGS5, RHOBTB3, RNF128, RPS6KA2, S100A2, SAMD4A, SAMSN1, SAT1, SCD5, SCN3A, SCNN1A, SEC63, SEH1L, SERPINA1, SERPINB5,
SERPINB9, SLC2A10, SLC39A14, SLC39A6, SLC4A4, SMPDL3A, SNAI2, SORD, SPAG16, SPARCL1, SPINK4, SPINT1, SPRY4, SUV39H1, TACSTD2, TAP2, TBC1D9, TCIM, TENM1, TFF1, TFPI, TGFA, TIAM1, TIE1, TIMM9,
TLE2, TM4SF1, TMEM176A, TMEM176B, TMEM45A, TMT1A, TOMM20, TRH, TRIM9, TSFM, TSPAN12, TSPAN13, TSPYL5, TUBB6, TXNL4A, UGT2B28, VWF, WEE1, ZFPM2, ZIC1, ZNF302, ZNF589

Down-regulated or lower (247):
NCF4 NRBF2 AKR1B10 RAB11FIP1 TRIM38 CCDC69 GABRA5 JMJD6 EREG ATP6V1H ARPC3 DEFB1 PRKCB MOSPD1 CXCL8 LGALS3BP WASHC4 AP1S2 DCLRE1C ARHGAP17 AHSA1 SH3BGRL ATP6V1B2 PDLIM5 FGG
PENK LDB3 MS4A1 AFF1 FDPS NAGK FLNA MEIS1 PTN MBP ATP8B1 BLNK DACT1 TRAPPC3 TSPAN14 RTN2 MRPL48 NLRP2 BST1 AMIGO2 STAT4 IFIT3 DUSP2 RPS4Y1 DSE
PPOX CES1 RANBP9 CIT LBH SLC25A37 TAOK1 PPME1 SCD MAST3 LST1 AKR1C2 EVI2A UROD PAPSS1 ULK1 ARHGAP26 NELL2 IFI44L BLVRB PTPN22 GPNMB MED6 CFD IFI6
CHAC1 MAFG KLF10 NEU1 CYP1B1 HSPA6 FADS1 NPTXR PHLDA3 TUBA1A DNM1L PIK3CD WDR47 DPYSL2 GLIPR1 AKR1C1 TLK2 SERPINE2 PKM GEM STK17A ERG28 CCK FGB LTB
LMNA SELENBP1 HSPA8 TNFAIP8 DAPK1 KRT81 SUPV3L1 ARPP19 SRD5A1 HAL TM7SF2 BAG2 CDKN1B MPHOSPH8 CLNS1A CX3CR1 ENC1 NR0B1 GAS1 RDX ANXA4 IL18 PLK2 ITGAM ADH5
ARHGEF40 GULP1 ERH DUSP3 GRN IER5 NCF2 S100A9 HSD17B7 MBOAT7 CALHM2 IDI1 BSG NFE2L2 OASL C7 TUFT1 PYCARD PHACTR1 THBS1 INAVA MCOLN1 STX3 HPSE RGS4
HMGCS1 ATP6V0D1 OAS2 HSPA1A FBLN1 ZNF652 ZFYVE26 PAK1 FGL1 LAMTOR3 CD52 BPIFA1 SDCBP LITAF KRT8 F8 HPS5 CKS2 CYP4B1 CETN2 CHORDC1 PRKCQ TOX3 CD9 ISLR
THBS2 KLK11 ISG15 GDE1 RAD9A UBE2D1 IGFBP6 IFIT2 RSF1 DNAJB4 FZD2 ACOT7 MUC5B MMD NFATC3 ATP6V1C1 MSMO1 ACTN1 OAS1 DPYD CAP2 DNAJB1 CYB5B SLC38A1 RTN3
IFI27 KRT18 NPIPB3 KLK6 CSRP1 RBBP5 ALDH3A1 DDR2 PCLAF PHACTR4 MS4A3 OPN3 NEK7 G6PD FHOD3 SMARCD3 LDOC1 SPINK1 DAAM1 CYP11A1 TNNT1 ASXL2 ALDH2 CNN1 PRIM2
ATP6V1D HEATR1 FADS2 FDFT1 IDS LMOD1 CRYBG3 PGD HSPH1 TMEM126B SERPINH1 PCNA BIN1 DCT SNRPG CCL2 KRT7 TLR4 OPTN IFIT1 MX1 GATA6

Gene list: SU-6656
